sisomicin-2853
Homo sapiens, Harmonizome dataset CMAP Signatures of Differentially Expressed Genes for Small Molecules

Set type: small molecule perturbation
Association: gene-small molecule associations by differential expression of gene following small molecule perturbation
Measurement: gene expression by microarray

Increased expression (99):
ADARB1 AK2 AKAP8L ALDH4A1 ALDOB AOC2 ARMCX2 ATM ATP6V1C1 BGN BIN1 BLTP1 C22orf46P CASP2 CD82 CDC25C CDH11 CDK6 CFLAR CLCN6 CNTNAP1 CNTNAP3B CYRIB DLGAP4 DNAJC4
EIF1 EPS15L1 ESR1 FAM120C FGFR1 FLCN FLJ11292 FOSL2 GDPD5 GFOD2 GINS4 GNG13 GNL3L GSN H6PD HAUS2 HDAC5 IFNA2 IGHA1 IGL IL12RB1 KCNH2 KDM8 KHDRBS3 KLHL20
KLHL22 KLHL24 KRT17 LDB1 LPCAT4 LYL1 MAPK7 MDM2 MINDY2 MMP16 MST1 N4BP1 NFKBIB NREP OCA2 PAK1 PARD6B PATJ PDK1 PLPPR1 RABGAP1 RAD52 RALGPS2 RASSF2 RBPMS
RNF19B SBF1 SBNO1 SDC2 SH3BP2 SLC1A7 SLC25A30 SNAPC5 SPHK2 SPOCK2 ST3GAL2 STK17B TCF3 TGFA TM4SF1 TNFRSF25 UTRN ZC3HAV1 ZMIZ2 ZNF175 ZNF197 ZNF652 ZNF721 ZNF747

Decreased expression (100):
- IRAK4 (interleukin 1 receptor associated kinase 4)
- TBC1D17 (TBC1 domain family member 17)
- TFF2 (trefoil factor 2)
- ZNF623 (zinc finger protein 623)
- TOM1 (target of myb1 membrane trafficking protein)
- DOCK1 (dedicator of cytokinesis 1)
- MBNL3 (muscleblind like splicing regulator 3)
- PRKX (protein kinase cAMP-dependent X-linked catalytic subunit)
- ATP11B (ATPase phospholipid transporting 11B (putative))
- DNMT3B (DNA methyltransferase 3 beta)
- AXIN1 (axin 1)
- ST3GAL5 (ST3 beta-galactoside alpha-2,3-sialyltransferase 5)
- RHPN1-AS1 (RHPN1 antisense RNA 1)
- MBOAT2 (membrane bound glycerophospholipid O-acyltransferase 2)
- MAFB (MAF bZIP transcription factor B)
- ADM (adrenomedullin)
- NDST2 (N-deacetylase and N-sulfotransferase 2)
- CAPG (capping actin protein, gelsolin like)
- F3 (coagulation factor III, tissue factor)
- PCDHB8 (protocadherin beta 8)
- CCT6B (chaperonin containing TCP1 subunit 6B)
- STRN4 (striatin 4)
- ARHGDIG (Rho GDP dissociation inhibitor gamma)
- TLN1 (talin 1)
- NEK11 (NIMA related kinase 11)
- DNAJB2 (DnaJ heat shock protein family (Hsp40) member B2)
- ADRA2C (adrenoceptor alpha 2C)
- GK3 (glycerol kinase 3)
- PRPH (peripherin)
- NKAIN1 (sodium/potassium transporting ATPase interacting 1)
- VPS39 (VPS39 subunit of HOPS complex)
- HERC6 (HECT and RLD domain containing E3 ubiquitin protein ligase family member 6)
- ZNF34 (zinc finger protein 34)
- SCAMP4 (secretory carrier membrane protein 4)
- FAM131A (family with sequence similarity 131 member A)
- MXD3 (MAX dimerization protein 3)
- TRPV1 (transient receptor potential cation channel subfamily V member 1)
- CLCF1 (cardiotrophin like cytokine factor 1)
- NPY1R (neuropeptide Y receptor Y1)
- GPATCH2L (G-patch domain containing 2 like)
- DGCR11 (DiGeorge syndrome critical region gene 11)
- XYLT2 (xylosyltransferase 2)
- CBX7 (chromobox 7)
- ATF7IP2 (activating transcription factor 7 interacting protein 2)
- TMEM120B (transmembrane protein 120B)
- INPP5J (inositol polyphosphate-5-phosphatase J)
- FAM169A (family with sequence similarity 169 member A)
- QSER1 (glutamine and serine rich 1)
- ANXA2P3 (annexin A2 pseudogene 3)
- PKN1 (protein kinase N1)
- TMEM254 (transmembrane protein 254)
- PRAF2 (PRA1 domain family member 2)
- POLR1HASP (POLR1H antisense, pseudogene)
- FAM86C1P (family with sequence similarity 86 member C1, pseudogene)
- NECTIN2 (nectin cell adhesion molecule 2)
- YBX2 (Y-box binding protein 2)
- PLCXD1 (phosphatidylinositol specific phospholipase C X domain containing 1)
- B4GALNT1 (beta-1,4-N-acetyl-galactosaminyltransferase 1)
- IMPDH1 (inosine monophosphate dehydrogenase 1)
- SIX1 (SIX homeobox 1)
- ADPRM (ADP-ribose/CDP-alcohol diphosphatase, manganese dependent)
- PHF21A (PHD finger protein 21A)
- ABHD14A (abhydrolase domain containing 14A)
- THAP7 (THAP domain containing 7)
- ZNF10 (zinc finger protein 10)
- SLC12A9 (solute carrier family 12 member 9)
- RFX7 (regulatory factor X7)
- SHPK (sedoheptulokinase)
- TET3 (tet methylcytosine dioxygenase 3)
- EFNA3 (ephrin A3)
- OLFML3 (olfactomedin like 3)
- SLC29A3 (solute carrier family 29 member 3)
- SMARCD1 (SWI/SNF related BAF chromatin remodeling complex subunit D1)
- RAD54L (RAD54 like)
- INF2 (inverted formin 2)
- MRPL44 (mitochondrial ribosomal protein L44)
- OR7E156P (olfactory receptor family 7 subfamily E member 156 pseudogene)
- GDAP2 (ganglioside induced differentiation associated protein 2)
- NOCT (nocturnin)
- PTPN14 (protein tyrosine phosphatase non-receptor type 14)
- MRNIP (MRN complex interacting protein)
- STEEP1 (STING1 ER exit protein 1)
- RBM38 (RNA binding motif protein 38)
- IRF9 (interferon regulatory factor 9)
- CHRM3 (cholinergic receptor muscarinic 3)
- CORO2A (coronin 2A)
- TBX19 (T-box transcription factor 19)
- NDE1 (nudE neurodevelopment protein 1)
- LIG1 (DNA ligase 1)
- KIF20B (kinesin family member 20B)
- CTNNBIP1 (catenin beta interacting protein 1)
- METTL16 (methyltransferase 16, RNA N6-adenosine)
- ABHD4 (abhydrolase domain containing 4, N-acyl phospholipase B)
- DVL1 (dishevelled segment polarity protein 1)
- SLC26A2 (solute carrier family 26 member 2)
- ZNF280D (zinc finger protein 280D)
- ZNF510 (zinc finger protein 510)
- VGF (VGF nerve growth factor inducible)
- MYL5 (myosin light chain 5)
- SLC12A8 (solute carrier family 12 member 8)
